Emp2 Functions Novel Target GSE134522 1
Homo sapiens, Enrichr library RNAseq Automatic GEO Signatures Human

Study: GSE134522
Set type: genes differentially expressed between conditions of a GEO RNA-seq study

Up-regulated or higher (250):
SQSTM1, PRKDC, ITGA5, IQGAP1, ZYX, ANKRD52, NEGR1, LUZP1, MAP7D1, FLNB, PLS3, CNN2, ITGB1, BCAT1, SLC26A2, SMIM14, LBR, ANLN, DCLK1, PTPRG, GPRC5A, C4A, GLS, PALLD, L1CAM,
MACF1, TM4SF1, COL6A3, NOTCH1, CFI, KRT8, MELTF, FAP, ABLIM3, KCTD20, PXDN, RUNX1, IL6ST, CSF1, FRMD6, KMT2A, KRT6A, FDFT1, MCAM, IDI1, MAN1A1, KIRREL1, ITGAV, PTK7, HSPA5,
TGFB1I1, COL4A1, CDH1, MYO1E, OCLN, ERAP2, GALNT7, PEA15, CD24, BIRC3, MYL9, ABCG2, RHOV, SERPINA3, CXCL16, TNFRSF21, SNRNP200, TULP3, PRPF8, PRICKLE1, ETS2, COL7A1, RRBP1, MET, NCOR2,
SPTAN1, HYOU1, CAPN2, CNN3, TPM4, ARSI, AL137860.1, CD2AP, TAP1, HSPG2, PCYT1A, EPPK1, SERPINB6, CYP51A1, HMGCS1, ADAM9, MYH9, FNDC3B, LIMA1, CTNNB1, ASAP2, JPT1, CDH3, CALR, LAMA3,
NCEH1, CCND1, IMPDH1, FN1, RIPK4, FAT1, PRAG1, LAMB1, LAMC2, IGFBP4, SAMD4A, KRT7, BIRC2, RP11-382A20.3, PLEKHA5, VCL, ANXA3, FHL2, DYSF, PLAT, CSPG4, ATP2A2, TIMP2, TACC1, TAGLN,
TNC, PGBD5, SCEL, EPS8, F3, TPM2, STRA6, CCDC80, SCD5, TUBB2A, TPM1, COL6A1, LASP1, PDIA4, STEAP4, PLEC, COL4A2, FLNA, CDK6, PCSK9, RUNX3, KRT17, DSE, TTC7A, POLR2A,
DYNC1H1, COLGALT1, FHDC1, UBR4, ANXA2, LITAF, ASPH, PAPLN, TRIP10, SUSD6, CMTM3, NRBP1, MFAP2, PDIA3, LRRK1, MIR1915HG, RNF213, CCN1, FADS1, WWC2, IGF2R, TGFBI, STON1, CAP1, HSP90B1,
SLCO3A1, SYTL2, LIMK1, TES, SQLE, CEMIP2, ADAM19, VGLL3, PYGL, B4GALT4, NEBL, GXYLT1, JPH2, JAG1, DCP2, RDH10, TMEM245, ACTG1, ADPRHL1, SNAI1, KIF5C, TJP1, NOTCH3, NPEPPS, AGO2,
PMEPA1, PDGFB, MYO1B, WIPF1, SEC24D, FBLIM1, HACD2, PGM2L1, FYTTD1, SVIL, HEG1, CLDN4, ACLY, SLC44A2, ALPG, FHOD3, TGM2, PTPN14, DCBLD2, SEMA7A, COL5A1, ANO6, GALNT2, MYO7B, TLCD2,
FADS2, CLIC4, MSMO1, SERPINH1, TSC22D3, KDM1A, SEC23A, EEF1A2, CLDN7, SPATS2L, TGFB2, EFEMP1, MYOF, AHNAK, ERBIN, MARCKSL1, SACS, ALPP, EPHB2, ATXN1, RABL6, TRNP1, SYT14, DSTN, C1orf198

Down-regulated or lower (250):
STC1, SLC16A7, BIRC5, SLPI, KRT10, PTGS1, ELL2, EMP2, RPL3, PGAM1, C3, MT-CO3, NDUFV1, SDC2, MTCO1P12, SERINC3, RPL29, DDX60, NEK9, RAF1, MTRNR2L8, UQCRB, PABPC1, EEF2, BGN,
RPS6, RPL10A, MT-ND5, MRPL53, DCN, MT-ND4L, KLF13, KRT15, HK2, IGFBP3, NDUFA6, MLLT1, PGM1, RPL28, MT-ND2, ALDOA, METAP2, EREG, ID1, SH3YL1, IGFBP5, CNIH1, RNF145, RPL4, AKR1C2,
CHCHD10, BST2, MFSD2A, EGFR, SREBF1, RPS8, GATA3, PID1, SUMF2, ERRFI1, FOXO1, OGDH, CTD-2545G14.7, TSPYL1, FOXP4, TRPS1, SYT12, DCBLD1, TRIM8, PYGB, ST6GALNAC6, NDRG1, MTRNR2L4, CEBPB, SOD2,
PDE4D, TLE5, CTSD, TAF15, CES1, FKBP10, DDIT4, BTG1, ATP5F1A, TMEM64, MT-ND6, SLC25A5, ARCN1, TPBG, POLR2M, LPL, SMOC1, RPL5, ATP5F1B, MTND4P12, HSPA8, IRX3, PC, ATP1A1, PPM1K,
PCSK1, MT-ATP8, JUND, SLC25A6, IFI44L, PITPNM1, MSLN, VIM, TMEM45A, ELF3, STMP1, ITGA6, NFIC, FERMT2, S100A6, COL12A1, MECP2, AARD, ZFP36L2, IFI6, MTRNR2L10, FOXI1, IDH3A, ATP1B1, ZNF385A,
KYNU, CKMT1B, MT-CO1, LMNA, IVNS1ABP, ETS1, ATP5F1D, EPAS1, IFI27, S100A14, SPINK6, TMTC1, NAB1, ATP5PB, CASP14, DNER, S100A2, LCN2, GUK1, METTL21A, PPARGC1A, LOXL2, IRS2, PRSS12, MTARC1,
MT-ATP6, MTCO1P2, GPD1L, SNX13, EEF1A1, MTATP6P1, ATN1, AHR, CA12, FKBP2, MTRNR2L6, PIK3R1, WFDC2, ALKBH5, NUDT3, PTMA, SLC39A8, FBXO9, MTCO1P40, LDHA, MOCOS, MFN2, EEF1G, AREG, MTRNR2L1,
NFIB, CPM, COASY, SSR1, NPAS2, RPL18A, PTPRN, SP8, ST6GALNAC4, MT-ND1, MAPK4, PTPN11, UNC93B1, PTGFR, ENO1, UNC5B, ST8SIA4, CCND3, KCNAB2, TPT1, HMGB1, CAMK2N1, FASTKD4, CAST, GFPT1,
MTRNR2L12, SPTLC3, DOCK5, EPB41L4A, PI3, RPL41P2, ACADVL, GNAI2, EBNA1BP2, BMP5, ASS1, CA9, ANGPT1, IMPDH2, ATP5MC3, ACO2, RPL13A, UQCRC2, OSBP2, TIMP1, PDE4B, ALX4, CRYZ, MT-CYB, DHCR24,
XPR1, ARRDC3, RPS11, ATP5PO, MBD4, DGAT2, SERPINE2, NIBAN2, MGP, IMPA2, MRPL34, TENT5A, COX7B, MT-ND4, MT-CO2, LTBP4, SLC16A1, RPL41, SLC25A3, RPS20, LOX, MTND1P23, HPCAL1, SMOX, OSBPL9
